Organism: Mus musculus
Source: Enrichr library RNAseq Automatic GEO Signatures Mouse
Set type: genes differentially expressed between conditions of a GEO RNA-seq study

Up-regulated or higher (250):
AC149090.1 Acot7 Acsbg1 Add2 Adora2a Ahnak Ahsa2 AIM1 Alcam Anxa1 Anxa2 Apobec2 Apobr Aqp9 Arl4d Atp2b4 Atxn1 B3gat3 Baiap3 Bcl2a1b Bcl2a1d Bcl2l1 Bcl2l11 Bhlhe40 Bin2
Ca5b Camk2b Capn11 Carhsp1 Casp1 Ccl3 Ccl4 Ccl5 Ccl9 Ccr2 Ccr5 Ccrl2 Cd160 Cd38 Cd44 Cd5 Cdc20b Cdh1 Cercam Cers4 Chsy1 Cish Cldnd1 Cln3 Coro2a
Crybb1 Ctla2a Ctla2b Ctse Ctsw Cx3cr1 Cxcr3 Cxcr6 Cysltr2 Dapk2 Dok2 Dusp5 Dysf Efhd2 Ehbp1l1 Emp1 Entpd1 Extl1 F2rl2 Fasl Fbxl2 Fcgr2b Fgl2 Fhl2 Fut7
Gas7 Gcat Gem Gimap7 Gm13237 Gm5977 Gm6967 Gna15 Golm1 Gpr15 Gramd1b Gsap Gzma Gzmb Gzmk Gzmm H2-Q10 H2-Q6 Haspin Heatr9 Hip1 Hip1r Hmgb2 Hopx Hspa1a
Hsph1 Id2 Ier3 Ifitm10 Ifng Ifngr1 Ikzf3 Il10ra Il10rb Il12rb1 Il12rb2 Il15ra Il18r1 Il18rap Il2 Il2rb Ildr1 Irak2 Itga1 Itgax Itgb1 Itgb2 Jaml Katnb1 Kcnj8
Kcnk5 Klra9 Klrb1c Klrc1 Klre1 Klrg1 Klrk1 Kremen2 Krt83 Lair1 Lax1 Ldaf1 Lgals1 Lgals3 Lilrb4a Lilrb4b Litaf Lrrk1 Ltbp4 Ly6a2 Ly6c2 Mapkapk3 Mapre2 Me3 Mlkl
Myadm Myo1f Nbeal2 Ncald Nccrp1 Niban1 Nmnat2 Nod1 Nptn Osbpl3 P2rx7 Pacsin2 Pak6 Pald1 Pdcd1 Pde2a Pfkp Pglyrp1 Phf11a Pias3 Pik3ap1 Plcd1 Plek Plekhg3 Plscr1
Pogk Ppm1j Ppp3cc Prf1 Prr13 Pvrig Pxylp1 Pygl Racgap1 Rap1gap2 Rasl11a Rasl12 Reck Rgs3 Rhbdf2 Rhoc Rptor Rrm2 S100a4 S100a6 S1pr2 S1pr5 Samd3 Samhd1 Scpep1
Sdcbp2 Sec24d Sla Serpina3f Serpina3g Serpinb6b Serpinb9 Sfi1 Sh3bp2 Slamf7 Slbp Slc25a33 Slc25a53 Slc2a3 Smim3 Smpdl3b Snx10 Spats2 Ssh1 St14 St3gal6 Stard10 Sult4a1 Sytl3 Tafa3
Tbkbp1 Tbx21 Thtpa Tigit Tmem171 Tmem37 Tmprss13 Tnfrsf1b Tnfsf14 Traj33 Trbv12-1 Ttc39b Ttc39c Txndc5 Ubash3b Ube2g2 Vim Vsig4 Wdr95 Wsb2-ps Xcl1 Zbtb32 Zbtb7b Zcchc18 Zfp683

Down-regulated or lower (250):
Sorcs2, Ldlr, Gstt2, Rab4a, Sell, Coq8a, Inpp4b, Traj49, Reep1, Sesn1, Slc12a7, Aldh1b1, St6gal1, Smap2, Ramp1, Ighg1, Slc41a3, Igfbp4, Eng, Scmh1, Ccr9, Dag1, Nsg2, Trbj1-1, Patj,
Cers6, Rgs10, Tubb5, Ift46, Slc43a2, Pomgnt2, Ighj1, Ldhb, Lrrc42, Siah1a, Cxxc5, Dglucy, Csrnp1, Ggt1, Lynx1, Atp9a, Zfp955b, Rflnb, Adcy6, H2-Oa, Gprasp2, Cyp2s1, Gria3, Chst15, Tspan32,
Timp2, Neu3, Lipa, Tmem9, Rab33a, Atp1b1, Gstm4, Rhoh, Gpr146, Tlr12, Lef1, Ift80, Cacna2d4, Ggt5, Ramp3, Pdlim4, Pdk1, Map7, Zfp1, Ampd1, Igflr1, Eef2k, Ralb, Rarg, Cdip1,
Ephb6, Gm15280, Adgrg5, Rnf26rt, Matk, Dapl1, Limd2, Hacl2, Ephx1, Gprc5b, Treml2, Mpp1, Ly6k, Pecam1, Pcsk1, Gabrr2, Ssbp2, Acvrl1, Trbv29, Kif23, Sall2, Miga1, Tmem35a, Btg2, Dmbt1,
Pde4b, Tmie, Cep57l1, Cryl1, Vangl2, Plscr3, Slc28a2b, Ptpn14, Mettl8, Idh2, Rnf122, Lypd6b, Pacsin1, Aven, Gnb4, Tspan9, Nipal1, H2-DMa, Tnfrsf13b, Actn1, Nab2, Cd8a, Gm6733, Rnf167, Gm14928,
Rgcc, Trav7d-2, Angptl2, Sgk3, Itgae, Gsn, Hdac7, FUT10, St8sia1, Gtf2ird1, Xkrx, Fam240a, Selenop, Dusp10, Kcnh2, Galnt9, Lpcat3, Msrb2, Bace1, Dennd2d, Gm5472, Gpr83, Fbxw10, Gorasp1, Tbxa2r,
Trib2, Tubb2a, Slamf6, Cpm, Aadacl2fm2, Tox, Fdps, Arl5c, Art1, Id3, Jup, Mcoln3, Tnfaip8l1, Srebf2, Efcab8, Slc6a19, Tcn2, Dgka, Ighm, Ikzf2, Zcchc12, Trbj1-4, Npc2, Tcf7, Satb1,
Pak1, Ntrk3, Fam78a, Tubb2b, Ccr4, Mturn, Kcnh3, Fntb, Rnf145, Slc16a5, Pdgfrb, Ifngr2, Afp, Gm2a, Adgrb2, Socs3, Emilin1, Trpm1, H2-Ob, Kcna2, Abcb9, Pygm, Ecm1, Lyrm7, Oasl1,
Trac, Mvk, Art4, Cand2, Bambi-ps1, Bmf, Tec, Actn2, Tdrp, Gm15459, Tha1, S1pr1, Zp3r, Trbc2, Cnr2, Vwa3b, Igsf23, Islr, Tmlhe, Tab1, Rab3ip, Dntt, Als2cl, Syde1, Ikbke,
Izumo1r, Ndrg2, Trav9-2, Trbc1, Gata1, Itgb3, BC106179, Ccr7, Pdlim1, Tbx19, Cbx2, Irs2, Ankrd55, Ly6c1, Col23a1, Ddc, Il6st, Tgtp1, Ldlrap1, Sqor, Ccnjl, Tmem108, Ttc27, Kcnmb4, Cd81

Gene set: Various Tox Tumor-Infiltrating Over-Expressing GSE126973 2
Study: GSE126973
